# raloxifene-2738

Organism: Homo sapiens
Source: Harmonizome dataset CMAP Signatures of Differentially Expressed Genes for Small Molecules
Set type: small molecule perturbation
Association: gene-small molecule associations by differential expression of gene following small molecule perturbation
Measurement: gene expression by microarray

Increased expression (98):
- MDM2 (MDM2 proto-oncogene)
- KCNE2 (potassium voltage-gated channel subfamily E regulatory subunit 2)
- RAPGEFL1 (Rap guanine nucleotide exchange factor like 1)
- CASP5 (caspase 5)
- TRIM2 (tripartite motif containing 2)
- GABBR2 (gamma-aminobutyric acid type B receptor subunit 2)
- CASP10 (caspase 10)
- RHO (rhodopsin)
- SIM2 (SIM bHLH transcription factor 2)
- HEG1 (heart development protein with EGF like domains 1)
- FGFR2 (fibroblast growth factor receptor 2)
- L3MBTL1 (L3MBTL histone methyl-lysine binding protein 1)
- SRGAP3 (SLIT-ROBO Rho GTPase activating protein 3)
- NMUR1 (neuromedin U receptor 1)
- H2BC11 (H2B clustered histone 11)
- ALOX15B (arachidonate 15-lipoxygenase type B)
- SCN2B (sodium voltage-gated channel beta subunit 2)
- HLA-DOA (major histocompatibility complex, class II, DO alpha)
- KCND3 (potassium voltage-gated channel subfamily D member 3)
- CDH6 (cadherin 6)
- KSR1 (kinase suppressor of ras 1)
- TLE1 (TLE family member 1, transcriptional corepressor)
- NLGN1 (neuroligin 1)
- TMEM212 (transmembrane protein 212)
- KAZALD1 (Kazal type serine peptidase inhibitor domain 1)
- POM121L9P (POM121 transmembrane nucleoporin like 9, pseudogene)
- NRG1 (neuregulin 1)
- TJP3 (tight junction protein 3)
- PLCB1 (phospholipase C beta 1)
- PHLDA1 (pleckstrin homology like domain family A member 1)
- HOXA6 (homeobox A6)
- PRDM12 (PR/SET domain 12)
- AFDN (afadin, adherens junction formation factor)
- ALDOAP2 (ALDOA pseudogene 2)
- IBA57 (iron-sulfur cluster assembly factor IBA57)
- JPH3 (junctophilin 3)
- OSBP2 (oxysterol binding protein 2)
- C8A (complement C8 alpha chain)
- FRMPD1 (FERM and PDZ domain containing 1)
- GLRA2 (glycine receptor alpha 2)
- CALD1 (caldesmon 1)
- SNCG (synuclein gamma)
- CLEC10A (C-type lectin domain containing 10A)
- SEZ6L (seizure related 6 homolog like)
- NCOR2 (nuclear receptor corepressor 2)
- GSTA3 (glutathione S-transferase alpha 3)
- CSHL1 (chorionic somatomammotropin hormone like 1)
- KMO (kynurenine 3-monooxygenase)
- MRPS18C (mitochondrial ribosomal protein S18C)
- RBP3 (retinol binding protein 3)
- ADRA1A (adrenoceptor alpha 1A)
- PTGER3 (prostaglandin E receptor 3)
- SPAG8 (sperm associated antigen 8)
- THRA (thyroid hormone receptor alpha)
- IL1RAPL2 (interleukin 1 receptor accessory protein like 2)
- ADAM2 (ADAM metallopeptidase domain 2)
- PBOV1 (prostate and breast cancer overexpressed 1)
- GNAS (GNAS complex locus)
- INTS15 (integrator complex subunit 15)
- RAPSN (receptor associated protein of the synapse)
- COL19A1 (collagen type XIX alpha 1 chain)
- RPLP2 (ribosomal protein lateral stalk subunit P2)
- CLDN3 (claudin 3)
- EBF2 (EBF transcription factor 2)
- SYT5 (synaptotagmin 5)
- PCDHGB6 (protocadherin gamma subfamily B, 6)
- SMR3B (submaxillary gland androgen regulated protein 3B)
- RGS4 (regulator of G protein signaling 4)
- FLJ11292
- ALG12 (ALG12 alpha-1,6-mannosyltransferase)
- FERMT1 (FERM domain containing kindlin 1)
- TRIO (trio Rho guanine nucleotide exchange factor)
- HSPB6 (heat shock protein family B (small) member 6)
- KHDRBS2 (KH RNA binding domain containing, signal transduction associated 2)
- CSRP3 (cysteine and glycine rich protein 3)
- CRH (corticotropin releasing hormone)
- SUGCT (succinyl-CoA:glutarate-CoA transferase)
- RBPMS (RNA binding protein, mRNA processing factor)
- KRT81 (keratin 81)
- PADI4 (peptidyl arginine deiminase 4)
- CD5 (CD5 molecule)
- ZNF415 (zinc finger protein 415)
- NPPB (natriuretic peptide B)
- GRM4 (glutamate metabotropic receptor 4)
- SMR3A (submaxillary gland androgen regulated protein 3A)
- CNN1 (calponin 1)
- MYLK (myosin light chain kinase)
- MBNL2 (muscleblind like splicing regulator 2)
- GBP1 (guanylate binding protein 1)
- HAMP (hepcidin antimicrobial peptide)
- HOXD13 (homeobox D13)
- CCDC198 (coiled-coil domain containing 198)
- RIMS2 (regulating synaptic membrane exocytosis 2)
- KIF1C (kinesin family member 1C)
- LMF1 (lipase maturation factor 1)
- KCNJ8 (potassium inwardly rectifying channel subfamily J member 8)
- TLX3 (T cell leukemia homeobox 3)
- ZNF44 (zinc finger protein 44)

Decreased expression (99):
- ACTR8 (actin related protein 8)
- ADAMTS1 (ADAM metallopeptidase with thrombospondin type 1 motif 1)
- ADORA3 (adenosine A3 receptor)
- AMDHD2 (amidohydrolase domain containing 2)
- ANKRD55 (ankyrin repeat domain 55)
- AP5S1 (adaptor related protein complex 5 subunit sigma 1)
- APOBEC3C (apolipoprotein B mRNA editing enzyme catalytic subunit 3C)
- ARMCX4 (armadillo repeat containing X-linked 4)
- ASPN (asporin)
- BMERB1 (bMERB domain containing 1)
- C11orf21 (chromosome 11 open reading frame 21)
- C8orf44 (chromosome 8 putative open reading frame 44)
- CCDC57 (coiled-coil domain containing 57)
- CCDC71 (coiled-coil domain containing 71)
- CD300C (CD300c molecule)
- CD37 (CD37 molecule)
- CDK20 (cyclin dependent kinase 20)
- CEP70 (centrosomal protein 70)
- CFP (complement factor properdin)
- CHM (CHM Rab escort protein)
- CLCN5 (Cl-/H+ antiporter 5)
- CLEC2D (C-type lectin domain family 2 member D)
- CNR2 (cannabinoid receptor 2)
- COLQ (collagen like tail subunit of asymmetric acetylcholinesterase)
- DCAF13 (DDB1 and CUL4 associated factor 13)
- DHRS11 (dehydrogenase/reductase 11)
- DNM3 (dynamin 3)
- DYNC2H1 (dynein cytoplasmic 2 heavy chain 1)
- EFNA3 (ephrin A3)
- EFNA4 (ephrin A4)
- EMILIN2 (elastin microfibril interfacer 2)
- ENTPD7 (ectonucleoside triphosphate diphosphohydrolase 7)
- F13A1 (coagulation factor XIII A chain)
- FAM131A (family with sequence similarity 131 member A)
- FBXO22 (F-box protein 22)
- FKBP9 (FKBP prolyl isomerase 9)
- FOXO4 (forkhead box O4)
- FSTL3 (follistatin like 3)
- GCH1 (GTP cyclohydrolase 1)
- GK3 (glycerol kinase 3)
- GRPR (gastrin releasing peptide receptor)
- HAAO (3-hydroxyanthranilate 3,4-dioxygenase)
- HLA-DMA (major histocompatibility complex, class II, DM alpha)
- HROB (homologous recombination factor with OB-fold)
- INCENP (inner centromere protein)
- INF2 (inverted formin 2)
- LIG4 (DNA ligase 4)
- LIN7A (lin-7 cell polarity scaffold A)
- LIN7B (lin-7 cell polarity scaffold B)
- LZTS3 (leucine zipper tumor suppressor family member 3)
- MDM4 (MDM4 regulator of p53)
- MEP1B (meprin A subunit beta)
- MMP9 (matrix metallopeptidase 9)
- MXD3 (MAX dimerization protein 3)
- NCALD (neurocalcin delta)
- NFE2L3 (NFE2 like bZIP transcription factor 3)
- NFKBIL1 (NFKB inhibitor like 1)
- NMB (neuromedin B)
- P2RY6 (pyrimidinergic receptor P2Y6)
- PARP12 (poly(ADP-ribose) polymerase family member 12)
- PCBP4 (poly(rC) binding protein 4)
- PCDHGB5 (protocadherin gamma subfamily B, 5)
- PDPR (pyruvate dehydrogenase phosphatase regulatory subunit)
- PGGHG (protein-glucosylgalactosylhydroxylysine glucosidase)
- PLA2G7 (phospholipase A2 group VII)
- PPP4R3B (protein phosphatase 4 regulatory subunit 3B)
- PRKAB2 (protein kinase AMP-activated non-catalytic subunit beta 2)
- PRR7 (proline rich 7, synaptic)
- RIN1 (Ras and Rab interactor 1)
- RNF122 (ring finger protein 122)
- RRAGB (Ras related GTP binding B)
- RTL8A (retrotransposon Gag like 8A)
- SCN10A (sodium voltage-gated channel alpha subunit 10)
- SERINC5 (serine incorporator 5)
- SLC1A3 (solute carrier family 1 member 3)
- SLC35F6 (solute carrier family 35 member F6)
- SLPI (secretory leukocyte peptidase inhibitor)
- SMAD5 (SMAD family member 5)
- SMARCD3 (SWI/SNF related BAF chromatin remodeling complex subunit D3)
- SYNJ2BP (synaptojanin 2 binding protein)
- TBL1Y (transducin beta like 1 Y-linked)
- TESMIN (testis expressed metallothionein like protein)
- TET3 (tet methylcytosine dioxygenase 3)
- THBS3 (thrombospondin 3)
- TMEM53 (transmembrane protein 53)
- TPM3 (tropomyosin 3)
- TRIM25 (tripartite motif containing 25)
- TXLNG (taxilin gamma)
- URGCP (upregulator of cell proliferation)
- VN1R1 (vomeronasal 1 receptor 1)
- VPS33A (VPS33A core subunit of CORVET and HOPS complexes)
- WDR62 (WD repeat domain 62)
- YY2 (YY2 transcription factor)
- ZFHX4 (zinc finger homeobox 4)
- ZNF155 (zinc finger protein 155)
- ZNF34 (zinc finger protein 34)
- ZNF510 (zinc finger protein 510)
- ZNF778 (zinc finger protein 778)
- ZNHIT2 (zinc finger HIT-type containing 2)
